Experiment: SETDB1 KO MOUSE GSE40296 CREEDSID GENE 31 UP
Species: Mus musculus (genes given as human orthologs)
Database: ChEA3 benchmark signatures
Content: genes that go up after a single transcription factor is knocked out, knocked down or overexpressed (GEO study)

Genes (222):
ABCG2, ACKR3, ACTR3, ADAMTS1, ADK, AHSP, ALDOC, APEX1, APP, ARRDC3, ASNS, ATF4, ATF7IP, ATL2, ATP5F1B, ATP5MC3, ATP6V0C, BCKDHB, BHLHE22, BPNT2, BTF3, BTG1, CANX, CASP8AP2, CCNB3,
CCNY, CDK2AP1, CDKN1C, CENPC, CHRNA7, CHST1, CHTOP, CNN3, CNR1, COG1, CORO2B, COX5A, CRABP1, CRLF2, CRYM, CST3, DACT1, DAD1, DARS1, DBI, DCT, DDR1, DDX17, DDX4, DDX5,
DMRTA2, DNAJA1, DNAJB9, DUSP4, EEF1E1, EIF3A, EIF3B, EIF4G2, ELAVL2, ELOVL2, ELOVL5, ELP2, EMC10, EZR, FAM114A2, FAM32A, FAU, FGFR3, FKBP1A, FLRT2, FSTL5, GARS1, GCSH, GDPD1, GLRX3,
GOLGA7, GRAMD1C, H2AZ1, H2AZ2, H3-3B, HADH, HDAC1, HNRNPA2B1, HNRNPA3, HNRNPK, HNRNPLL, IARS1, ID2, ID4, IGFBPL1, INSM1, ITM2B, KDM3A, KIDINS220, LAMP1, LAPTM4A, LDHA, LHFPL3, LHX2, LMO1,
LMO4, LRIF1, LRPAP1, LRRN3, LRWD1, MAP3K4, MARCKS, MARS1, MCFD2, MDH2, MEG3, MEIS2, MFGE8, MND1, MORF4L2, MTM1, MYL12B, NACA, NARS1, NDUFA12, NDUFA13, NEO1, NEUROD1, NEUROD6, NEUROG2,
NIPSNAP3B, NR2F1, OAT, ODC1, P4HB, PCDH19, PCDH8, PDCD4, PGAM1, PGK1, PGRMC1, PINK1, PLPP3, PLXNA2, POLR2L, PPIB, PPID, PPP1CB, PRNP, PSAT1, PSMB4, PSMC4, PTN, PTPRS, PXYLP1,
RAD21, RALYL, RDX, REC8, RND2, RNPS1, RPL10A, RPL11, RPL13A, RPL27, RPL35A, RPL36AL, RPN1, RPS10, RPS11, RPS13, RPS15A, RPS24, RPS27A, RPS27L, RPS28, RPS4XP3, RPS9, RTN1, SARAF,
SARNP, SBK1, SEC61B, SELENOS, SEM1, SEMA3C, SERINC1, SERINC5, SH3BGRL, SLC15A2, SLC25A20, SLC39A11, SLC3A2, SLC7A3, SLC7A5, SMAD4, SNHG8, SNRNP40, SNRPF, SOX2, SOX9, SPCS1, SPCS2, SSR3, STAG3,
SUMO2, SUMO3, SYCE2, SYT11, TASOR, TCF4, TCFL5, TGIF1, TLE1, TMCO1, TMED2, TOMM20, TPI1, TRIM17, TSPAN4, TUBB2B, UBA2, UBP1, UBXN2A, UQCRB, VBP1, WSB1
